PRKAG3_Mutation (R225Q)_GSE4067_390_mouse_Skeletal muscle
Mus musculus (genes given as human orthologs), Harmonizome dataset GEO Signatures of Differentially Expressed Genes for Gene Perturbations

Study: GSE4067
Link: http://www.ncbi.nlm.nih.gov/geo/query/acc.cgi?acc=GSE4067
Set type: gene perturbation
Association: gene-gene associations by differential expression of gene A following perturbation of gene B
Measurement: gene expression by microarray

Increased expression (231):
SLF1 TET1 RORC COASY KRTAP4-3 TOP2A ACRBP RAB7A MDK SLC7A2 NR1H4 IL15 RNPEPL1 NAA20 GBE1 KLF4 TMEM243 TIMM9 APOOL DAPP1 TTL OXCT1 HR FKBP5 TWF2
MMP10 SLC16A4 ZFP36 MAGIX CXCL2 FAM162A CITED2 GNG2 TLE4 SLC16A1 SLC16A6 PRKD3 DKK3 AQP1 THPO ACSL6 BTG2 TPGS1 MFHAS1 TBCB UPF3B EGR1 HTR2B LGALS4 UBE2O
GABARAPL1 ADH1C UXT CA14 MRPL33 PSMD8 KLF2 DDIT4 TIMP4 SMARCA1 FAM13C PRKACA ITGA6 DLGAP4 KLC4 GRB14 MTERF2 URI1 MACROD1 EDN3 AP1S2 RPGRIP1 ZFHX4 PLAAT3 RETREG1
NOS1 CRYZL1 CRYGB EDAR CKLF IFI30 ADCY7 COQ9 LTA4H TMEM37 SPON2 AAGAB PLIN5 HOXD1 RNF19B VCAN APPL2 RHBDL1 MSRB2 CD300C CORO6 DTD1 FBXO6 ATP8A2 ZMYND10
ZDHHC8 CLDN10 IFT20 ENY2 MAP2K6 CLDN5 MID1IP1 SS18L2 RSPH6A NAT9 GAS2 DMBT1 IRX3 THRSP CMTM6 STX19 EPHA6 EN2 MSRB1 ID1 PHYHD1 FKTN FTL FOS MLF1
ALAS1 HTATIP2 MLH1 GPS2 RHAG GOT1 RASD2 CA2 LPIN1 ASB8 DALRD3 PRMT2 RSAD2 ACTR3 RNF128 RHOU SCP2 ALAS2 CDH5 FBXO32 CDKAL1 ATP5MC1 SOST CD55 ATP8B3
PLA2G7 TMEM140 SESN1 DNAJC10 RHPN2 GPX3 NRBF2 GLRX MTIF2 DDX10 SH3KBP1 SOX17 SAP30L ALPK2 PTPN9 NRAP BLNK FDX1 HINT3 FN3K SLC15A2 CYBB UGP2 PDE7A NMUR1
ZNF226 DEPDC7 BMF SOCS2 KCNA5 RUSC2 PLAC8 ZFYVE27 ETV3 BLM CRYBG3 LENG8 DUSP1 PLIN3 SLC15A5 SLC31A2 CDC50B BRI3 HEATR1 CCN1 GJA1 SMAP2 CCNDBP1 PHLDA3 JUNB
GABRG1 METTL13 KLK4 QPRT ACTR1B IER2 DRC4 SNCAIP PPARD CSNK2B CES1 NEU2 FOXP3 CAVIN3 TOE1 BORCS5 PLA2G5 HFE SAT1 SPSB2 GPX1 TENT5C SLC40A1 GAK MRPL1
SORD CDK5RAP1 ATXN2 REP15 SLC9A8 RHOB

Decreased expression (238):
QTRT2, SLC2A3, PRPF8, EMB, RBM3, TLR9, GMPPA, CSGALNACT2, B3GNT5, LEP, FAM169A, EMP1, AOC3, MYCBP2, SLC39A1, NNAT, SOX6, WNT4, SLC12A2, PRMT1, RGS6, CACNA2D1, COMP, ENOX2, DNAJC9,
NRIP3, WLS, CXCL10, ZNF318, RBBP9, SHISA2, STIP1, GET4, NIN, GDAP1, CYP27A1, WDR46, AS3MT, TNNT1, ZNF703, TRIM35, SERPINF1, ZXDC, MPC1, ATL2, CYP4A22, ITFG1, WNT5B, ZFP14, MYH1,
ADAM22, LARGE1, REV1, SLC6A17, THAP12, LPL, FBXO9, TMCC2, DIPK1B, UBE2G2, ATP2A1, MMD, JPH2, POU5F1, DRD4, KLF7, RIN2, SYT4, SCD, ATP5F1C, DPT, ERAL1, RNF141, ZEB2, NHEJ1,
RGL3, SMS, MAT2A, TTYH1, STARD4, EDRF1, GHR, STAMBP, CTH, H3C8, MICAL2, SCRN3, NFX1, CSPG4, FMOD, COL1A1, GADD45G, PPP2R2B, ITPR1, HP, MGAT1, PIGM, BRD2, DACH1, YIPF5,
TMEM168, RDM1, TMEM100, ARRDC1, CYP26A1, SIM2, SPOP, SYNCRIP, BCAS3, MAN1B1, VPS26C, GSTM1, POLE4, SLC19A1, CAPN12, CCR9, DUSP10, FGFR1, ADGRL1, UCN2, HKDC1, BMAL1, DOLPP1, MKRN2, PGM1,
EIF2AK4, COL3A1, PTPN13, SREBF1, SNCG, ZNF654, SLC35H1, USP11, DNAL4, HSPA1L, KCNA2, PPP1R16B, CSGALNACT1, ERI2, PTTG1, EPCAM, TLCD1, MYL2, TRDMT1, SERPINB1, SGCB, PSPH, MYOD1, ABCA1, ACOX1,
PEX6, PEX5L, ALX4, MLLT3, TAGLN2, SOD3, AMD1, NPM1, FBLN2, MYBPH, KRT18, NCAPH2, FAM13B, XRCC5, EZH2, TF, MEF2C, FAM167B, WNK1, GPC1, ADIPOQ, DNASE1, PEG3, SCCPDH, MYLK2,
STEAP3, CCN2, DTX3, MYH7, CPNE2, ITGB5, COL1A2, RPL5, DUSP18, ITIH5, PTPRC, REL, GPR155, FAM131B, SLC22A13, KDM2B, NKX2-3, DUSP12, CDC42SE1, SMTNL1, SEPTIN2, MYF5, CRAMP1, TNMD, SH3GL1,
NEO1, NFAM1, DACT1, ATP2A2, ODC1, FAM161A, FXYD6, USP25, TFRC, PPP6R2, CELF2, ELL2, SOS2, ATP5MC2, ZPR1, EID1, NID1, JPH1, CHAD, COMMD3-BMI1, CSNK1D, GTF3C6, PITPNA, TMEM45B, GOLM1,
PKD1, MYH2, UGT3A1, COL20A1, POLR3H, SERAC1, ART4, IFRD1, NRIP1, TOB1, CCDC80, PANK1, EXTL3
